Set: Irinotecan_A-172
Species: Homo sapiens
Database: Harmonizome dataset Tahoe Therapeutics Tahoe 100M Perturbation Atlas
Description: Irinotecan perturbation in A-172 cell line (Tahoe Therapeutics)
Set type: drug perturbation
Association: gene-drug perturbation associations by differential expression of gene following drug perturbation
Measurement: gene expression by RNA-seq

Increased expression (100):
TRIO, CDH13, RUNX1, HDAC9, PBX3, HSP90AB1, ABL2, SLC39A11, KCNMA1, EGFR, HSP90AA1, GBE1, EFNA5, ASPH, ABCA1, CENPF, MACF1, DST, ANKRD11, PTPN14, TPM3, MSN, PODXL, FNDC3B, HIVEP2,
HNRNPA2B1, TEAD1, MAP1B, HIVEP3, RPS6KA2, PALM2AKAP2, FLNB, MAP4K4, EXT1, NAV2, MDM2, PTK2, NAV1, ANO6, SPTBN1, SIPA1L3, PRELID2, DSPP, MYH9, XKR6, ZSWIM6, CACNA2D3, SMAD3, PLOD2, MYOF,
ADAMTS6, ADAM9, PRKCE, DCLK2, ZC3HAV1, DGKG, LNPEP, CEP170, FNIP1, GOLGB1, CALM2, SP100, JMJD1C, OR51B5, ITGA2, AGAP1, MCL1, PRKAG2, BACE2, PKM, MBNL1, SPTAN1, ZNF292, CDC42BPA, FAM219A,
ASCC3, DIP2C, CDK6, LIMCH1, DIAPH3, TIMP2, RRM2, PITPNC1, MPRIP, MAPKAP1, IL6ST, ZNF638, SEPTIN9, PICALM, TENM3, HS3ST3A1, SMC4, RHOBTB3, IFIT2, HELZ, ZEB1, SDCCAG8, KCNQ5, NPM1, ASAP1

Decreased expression (100):
LOX FBN1 IGFBP3 VIM HSPA5 COL1A2 THBS2 DCBLD2 COL3A1 COL5A2 TMSB10 LOXL2 HLA-B COL8A1 SCD SOD2 GAPDH FTH1 MT2A HLA-E SERPINE2 IFITM1 S100A6 DPYSL3 UBC
STC1 ABI3BP GPC6 CAVIN1 P4HA2 FN1 MARCKS SUCNR1 NPR2 LOC112694756 HLA-C PSD3 MEIS2 BSG TUBB GOLGA2 MYADM S100A4 TMOD1 ARL15 LMNA ARL4C PXDN POLR2A IFITM3
DKK1 KIFAP3 WDFY1 WARS1 COL6A1 RRBP1 CTSB CCL5 PRRX1 HDLBP ITGA5 COL6A2 AGPAT3 LY6E ZBTB20 LINGO2 LMAN1 DDX5 ANKRD10 CLU ANXA2 PNRC1 EIF1 GNAI2 ARF1
TM4SF1 HSPB1 NDFIP1 FTL ACTG1 SCAMP1 LAMP1 S100A11 FRMD5 NHS NAP1L1 SH3BP2 MXRA5 MT1X CKAP4 NEFL GARS1 HLA-A IGFBP6 MMP14 SLC38A1 NFIX PFKL LRRTM4 MTSS1
